CSNK1G3 knockdown 96h A549
Homo sapiens, Enrichr library L1000 Kinase and GPCR Perturbations

Set type: genes differentially expressed after knockdown, knockout, mutation or overexpression of the named gene
Resource: https://clue.io/

Up-regulated or higher (300):
ABO, ACSL6, ACTN3, ADAM18, ADAM22, ADAM5, ADGB, AGBL3, AKAP4, AKIRIN2-AS1, AMELX, ANKRD40CL, ANKRD7, APC, ARHGEF12, ASCL2, ATP1B4, ATP2B3, AZGP1P1, BAIAP2, BCL2L2, BCO1, BRAP, BTF3P11, C2orf42,
CATR1, CBL, CCAR2, CCDC82, CCNK, CD28, CD84, CDH20, CDK5R1, CDY1, CELA3B, CFAP68, CGGBP1, CHD2, CHRNA4, CHRNB3, CIITA, CLCA3P, CLCN2, CLDN14, CLDN15, CNKSR2, COL13A1, COPA, CRYBA1,
CTAGE1, CYLC1, CYLC2, CYP19A1, CYP2A7P1, CYP2R1, CYP7A1, DCLK2, DHDDS, DIAPH2-AS1, DIDO1, DNAJC28, DOCK5, DOT1L, DRD3, DRD5, DUSP8, EEA1, EFNA2, ELAC1, EPHA5, ERC2-IT1, EXOSC1, EZH1, F2RL3,
FAM13C, FAM182B, FAM215A, FBXO4, FBXW11, FLJ13224, FOXA2, FOXD3, FRMPD1, GAN, GARNL3, GCM2, GDPD2, GJA9, GLRA1, GLRA3, GLRX, GOLGA6A, GP5, GPR135, GPR68, GREM2, GRIK2, GRIN2D, GSC2,
GSG1, GTPBP10, GYPE, H2AC17, H2BC11, H2BC15, H3-4, H3C11, H3C7, H4C4, H4C6, H4C7, HCRTR1, HEXA-AS1, HINFP, HMHB1, HOXD12, HPR, HS3ST3B1, HSPA1L, HTR7P1, HUWE1, IAPP, IFNA2, IKZF1,
IL21R, INTS3, ITGB1, ITIH2, JADE3, JPH3, JRK, KANK1, KCNH1, KCNK13, KIAA0087, KIAA1654, KIF24, KLRG1, KNL1, KRTAP4-7, LAMB4, LATS1, LBX1, LCOR, LDHAL6B, LILRB1, LINC00837, LLPH, LOC100130331,
LOC100131298, LOC400084, LY6G6E, MAGEB4, MAPK4, MAPK8IP1, MAPRE2, MBTD1, MC3R, MCF2, MCTP1, MFAP1, MIP, MIR622, MLYCD, MMP27, MSANTD2, MSH4, MTNR1A, MUC7, MUS81, MUSK, MYCNOS, MYEF2, MYO7B,
N4BP2L2-IT2, NABP1, NACA2, NCR1, NCS1, NDRG2, NFKB2, NMT1, NPEPL1, NPHP1, NPY2R, NR5A2, NRG2, OMP, OPRM1, OR10C1, OR10H2, OR1F2P, OR2J2, OR2W1, OR7A17, OR7C1, OR7E24, PAK1, PAX3,
PCDH11X, PCDH7, PCDHA2, PDE1C, PDE3A, PDE6C, PECR, PGK2, PIAS2, PIWIL2, PKD1, PPARA, PPP1R2C, PPP1R3A, PPP4R4, PRAMEF11, PRO2964, PRPH2, PRPS1L1, PSG1, PTH, PTPN11, PTPN21, PTPRJ, PTTG2,
PYGO1, RAB40A, RADX, RAP2A, RARB, RARS2, RASAL2, RBM12B-AS1, RNASEL, RNF185, RNF32, RPL11, RPL7, RPS2P45, RXFP3, SLC25A30, SLC25A31, SLC25A42, SLC30A10, SLC38A7, SLC4A10, SMAD5-AS1, SMG7-AS1, SMIM2, SOX1,
SOX14, SOX30, SP4, SPACA1, SPATA7, SPICE1, SPO11, SPRYD7, SSTR1, ST8SIA3, STAT5B, SUV39H2, TAS2R8, TAS2R9, TBC1D5, TCF4, TEF, TEX12, TEX41, THRA, TIGD6, TLL2, TLX3, TMPRSS5, TNP2,
TPI1, TRPC3, TRPC5, TRPC6, TRPC7, TSC22D3, TSSK1B, UCP1, ULK1, ULK4, UTS2, VPS50, XCR1, XYLB, ZBTB1, ZBTB48, ZNF205-AS1, ZNF225, ZNF254, ZNF528, ZNF674, ZNF711, ZNF749, ZNF80, ZPR1P1

Down-regulated or lower (300):
ABHD8, ABRAXAS2, ACAA2, ACTL7A, ADAMTS7, ADISSP, AGFG1, AGPAT2, AIMP2, AKAP7, AKAP8, ANGEL2, ANXA2, AQP2, ARSF, ASF1B, ATMIN, B2M, BIN3-IT1, BORCS8, BTAF1, C2CD5, C2orf72, C5orf22, C6orf47,
CACNG5, CD2BP2, CD63, CDCA8, CDHR2, CENPF, CEP131, CEP15, CEP250, CEPT1, CFAP70, CHRNA2, CIAO1, CNPY4, CNR2, COPS7B, CORO7, COX7A2L, CRYGB, CRYGC, CSNK1G2, DBI, DCP1A, DCTN4, DDT,
DEDD, DEF6, DENND3, DGKD, DHX57, DKFZP434A062, DNAJB12, DNASE1, DOHH, DOLK, DVL3, E2F1, ECE1, EEF1A2, ELAVL3, ENTPD2, ESPL1, ETV7, EVX1, EXD3, EXOC7, EXOSC2, F12, FABP2, FAM174C,
FAM182A, FAM53C, FANCC, FANCG, FARS2, FBRS, FFAR3, FGF23, FIS1, FKBP6, FN1, FNDC8, FOXM1, FOXO4, FOXP3, FSCN3, GCGR, GDAP1L1, GDF15, GDF2, GIGYF2, GJC1, GLUD2, GNL3LP1, GPR107,
GPR132, GPR137, GPR45, GRK1, GTSE1, GYG1, HAND2-AS1, HDAC7, HERC3, HGC6.3, HIF1AN, HMGB1, HNF1A, HNRNPU, HOXA3, HOXB3, HOXC13, HOXD13, HRC, HRH2, HSD17B11, HYDIN, IFNAR2, IGHG1, IQCC,
IRGQ, ITGA10, ITGAL, JPT2, KANK3, KAZALD1, KCNF1, KCNK7, KIF15, KPLCE, KPNA6, KRT18, KRT38, L2HGDH, LINC01565, LLGL2, LOC100294145, LOC157627, LOXL2, LSM5, LUC7L2, MARF1, MAT2A, MBD4, MBIP,
MBOAT7, MEAF6, MED27, MGA, MKRN7P, MMP25, MRM1, MRPS16, NAA15, NAPG, NASP, NCAPG, NDUFAF5, NECTIN1, NHP2, NIN, NKX6-1, NME1, NME6, NOP56, NOX5, NUP214, NXT1, OR10H1, OSBPL10,
PAGR1, PCYT1B, PDE3B, PDLIM4, PDS5B, PHB2, PHC3, PHLDA1, PHLDB1, PHTF2, PICK1, PIMREG, PIP4K2B, PKNOX2, PLA1A, PLD2, PLK4, PLSCR3, POGLUT1, POLDIP2, POU4F2, PPIH, PPRC1, PRMT8, PRPS1,
PSMB5, PSPN, PTK7, PTMA, PTPN6, PTPRS, PUF60, PUM3, PYCR3, R3HDM1, R3HDM2, RABGGTB, RAD51B, RAD54L, RBFA, RBM17, RBM38, RBP3, RCE1, RECQL5, RFC1, RMI1, RNF138, RPL13, RPL22,
RPL28, RPN1, RPS23, RRH, SCIN, SDHB, SDHC, SEC22B, SENP2, SETD1A, SFI1, SHCBP1L, SHPK, SIGLEC8, SIX5, SLC16A8, SLC20A2, SLC22A6, SLC27A5, SLC35C1, SLC50A1, SMCHD1, SNRPA, SNRPD2, SOX12,
SPCS1, SPTLC1, SSTR5, STIP1, STOML2, STUB1, STX17, SUMO2, SVIL, SYNGR2, TACC1, TADA2A, TBXT, TCF3, TEX2, TGDS, TGOLN2, TIMM10B, TIMM9, TLE6, TM9SF1, TNFRSF1A, TNNT2, TONSL, TOP3A,
TRAF3, TRAF3IP3, TROAP, TUBA8, TUSC3, TWSG1, TXN2, UGT8, ULBP1, UNC45A, UQCR10, VDAC3, VPS53, XRCC3, YBX3, ZFP64, ZIC4, ZMPSTE24, ZNF142, ZNF205, ZNF318, ZNF324B, ZNF484, ZNF783, ZWINT
